Organism: Homo sapiens
Source: Enrichr library LINCS L1000 Chem Pert
Set type: genes differentially expressed after treatment with a drug or compound
Resource: https://clue.io/

Up-regulated or higher (47):
ADH5 AGXT AKT1 ALDH3A2 ALDOB ANGPT2 ATAD2 BABAM2 BLNK BNC2 CACFD1 CANT1 CASKIN2 CCDC25 CD164 CD7 CEP97 CLN3 CRYZ CYP2W1 DYNC1LI2 EDA EIF1AX EML3 EPB41L2
ESR1 FAM120A FAM163A HGF HLA-DRA HSPH1 IGHM MELK MNAT1 NOSIP NR2C2 PIGB PPP1R17 PTK2B RBM15B SKIC2 STK10 SYNGR3 TMCO1 UBE3C VPS26C ZNF586

Down-regulated or lower (44):
- ABAT (4-aminobutyrate aminotransferase)
- ABCE1 (ATP binding cassette subfamily E member 1)
- AIF1 (allograft inflammatory factor 1)
- ARSD (arylsulfatase D)
- ASB4 (ankyrin repeat and SOCS box containing 4)
- ASPH (aspartate beta-hydroxylase)
- CAD (carbamoyl-phosphate synthetase 2, aspartate transcarbamylase, and dihydroorotase)
- CBFA2T2 (CBFA2/RUNX1 partner transcriptional co-repressor 2)
- CLN8 (CLN8 transmembrane ER and ERGIC protein)
- DTNA (dystrobrevin alpha)
- EED (embryonic ectoderm development)
- HSPG2 (heparan sulfate proteoglycan 2)
- IFNA14 (interferon alpha 14)
- IQCH (IQ motif containing H)
- KCNJ12 (potassium inwardly rectifying channel subfamily J member 12)
- KCNQ2 (potassium voltage-gated channel subfamily Q member 2)
- KIAA0509
- KLK13 (kallikrein related peptidase 13)
- KRT19P2 (keratin 19 pseudogene 2)
- L1CAM (L1 cell adhesion molecule)
- LAMB4 (laminin subunit beta 4)
- LARP1 (La ribonucleoprotein 1, translational regulator)
- LGR4 (leucine rich repeat containing G protein-coupled receptor 4)
- MOG (myelin oligodendrocyte glycoprotein)
- MPP3 (MAGUK p55 scaffold protein 3)
- NOX1 (NADPH oxidase 1)
- NPHS1 (NPHS1 adhesion molecule, nephrin)
- NTRK2 (neurotrophic receptor tyrosine kinase 2)
- OPRM1 (opioid receptor mu 1)
- OR10J1 (olfactory receptor family 10 subfamily J member 1)
- P2RY13 (purinergic receptor P2Y13)
- POU3F2 (POU class 3 homeobox 2)
- PRAMEF11 (PRAME family member 11)
- RFX5 (regulatory factor X5)
- RREB1 (ras responsive element binding protein 1)
- SLC26A1 (solute carrier family 26 member 1)
- SYT11 (synaptotagmin 11)
- TBX10 (T-box transcription factor 10)
- TLR5 (toll like receptor 5)
- TMEM59L (transmembrane protein 59 like)
- TMT1A (thiol methyltransferase 1A)
- WFDC8 (WAP four-disulfide core domain 8)
- ZNF821 (zinc finger protein 821)
- ZNF83 (zinc finger protein 83)

Gene list: CPC013 VCAP 6H-BRD-K18163752-10.0
